Classification Immunosuppression Mechanisms Correlation GSE143941 1
Homo sapiens, Enrichr library RNAseq Automatic GEO Signatures Human

Study: GSE143941
Set type: genes differentially expressed between conditions of a GEO RNA-seq study

Up-regulated or higher (250):
CTTNBP2, ADGRL4, RGS5, HAVCR2, DCBLD2, SH3PXD2B, CADM1, DNMBP, CD44, JAG1, XPOT, BIRC3, GLUL, VDR, FUT9, FGF5, MET, TRIM47, RPS6KA3, SYNE1, LTBP1, SH3KBP1, INSIG1, HLA-DRB1, RFFL,
GPC6, ADAM12, VCAM1, PRSS12, IFI44L, PDE1C, SLC16A14, UBASH3B, TOB1, DKK1, LTBR, ATP10A, SIGLEC15, SELL, CADM4, SLC16A6, ACACA, GALNT10, MTCL2, JCAD, FERMT1, GJA1, ASPH, TTN, PCDH10,
CPA4, SEMA6B, BAHCC1, CNTNAP2, ATP11A, PLD5, C1S, CABLES2, TENM4, HS3ST1, TRIM9, NRP1, GPCPD1, NAMPT, RAB27B, DEPDC1B, CYP2B6, MTSS1, ADORA1, SGCD, KCNJ16, WWTR1, BIVM, LONRF2, RIMS3,
CPPED1, IL6R, TSPAN33, PARP1, HPGD, HMGCS1, TXLNG, ANTXR2, TTC28, NEO1, COL6A2, MT-ND3, NPC1, RAP1GAP, ITGB3, ITGA11, SLC4A4, HMGA1, SELENON, CDK12, LPGAT1, PTGS2, LSR, UGT1A10, KCNQ3,
KIAA0930, C4A, C4BPA, MT-ATP8, SEMA3C, TRPS1, CHST3, HLA-DPB1, GRAMD1B, SLC7A11, TCIM, SPINK1, RASEF, ARL14, PRDM8, ARHGEF17, PRKCA, TSPAN9, RGS4, H6PD, SLC34A2, AARS1, B4GALT6, KIRREL1, ADGRG1,
BAAT, SOCS7, UGT1A8, CDH6, FADS2, LIG3, CEBPA, HLA-DRA, AQP1, ITGA3, NGFR, SNTB1, GPD1, TRIB3, ABCE1, ADAP2, AGT, FBN1, LAMC2, TCN2, IRAK1, MMP1, ASNS, PTPRO, LAMA4,
ARNT2, ANK1, HIPK2, CNTNAP3, NSF, NFE2L1, NPTXR, CACNA2D3, MAT1A, NTNG1, HTRA1, SACK1H, CEBPG, SYNGR2, PALMD, STK39, RXRA, LAT, NLGN4X, C1R, NAV3, PCDH9, DLG1, THSD4, SULT1C4,
VAV3, HLA-DPA1, TACC2, PPP2R1B, RNF157, CMTM6, BPTF, ITGA1, GRK3, SPEG, SLC1A5, HABP2, ZNF678, ODC1, CELSR2, HAS3, CRYBG1, FMNL2, NT5C3B, DCDC1, LPCAT1, MED1, KAT2A, SERPINE2, PNPO,
SPR, COL6A1, PSAT1, CEMIP, UNC13D, NCMAP, ABCC2, CDC42BPA, CHI3L1, FADS1, TMEM154, CFAP97, SLC14A1, LAMC1, IL6ST, NUPR1, ACSS1, SLC4A7, FPR2, HAVCR1, TFPI, ARSJ, SETBP1, TFPI2, KRT20,
PMP22, GPATCH4, IGSF3, VWA1, SIPA1L1, GUCY1A1, PSMD11, ZMYND11, UGT2A3, EPHB1, SYNE2, CTSL, PIEZO2, LRRC8B, SCN3A, POGK, SMARCE1, IARS1, LINC02693, SPOCK1, DOCK9, CFH, THBS2, TGFBR2, SEMA3A

Down-regulated or lower (250):
ABHD12, ABTB1, ADAMTSL4, ADM, ADRB2, AFAP1L1, AGPAT3, AKR1B10, AKR1C1, AKT1, ALDOA, ALOX5AP, AMT, ANGPTL4, ANKRD1, ANXA6, APOL1, APOL2, ARRDC3, ASB2, ATOX1, ATP1A1, ATP1B1, ATP1B3, ATXN3,
BDNF, BMF, BMP4, BNIP3, BNIP3L, BTG1, C3, CA9, CALCOCO1, CANX, CCN1, CD302, CD55, CD81, CDH13, CITED2, CLDN2, COL4A4, COLEC10, COLEC12, COXFA4L3, CP, CSRP1, CSRP2, CTNNA1,
CTSS, CTSZ, CXCL1, CXCL6, CXCL8, DAPK1, DDIT4, DDX24, DENND5A, DGKA, DHFR, DLST, DMD, DNM2, DOCK11, DOCK2, DPP4, DPYSL3, DUSP1, DYNC1H1, DYSF, EDN1, EDNRB, EHF, EMILIN2,
EML1, ENC1, ENO1, ENO2, EPS8L2, ERAP2, ERRFI1, ESYT1, EZR, F3, FBLN1, FBN2, FLNB, FLNC, FN1, FOLR1, FOSL2, FTH1, FTL, GABARAPL1, GAPDH, GAS6, GBP2, GM2A, GPC4,
GPI, GYS1, HHLA1, HILPDA, HPS3, HS6ST2, HSPA4, ID1, ID3, IER3, IFIT2, IGF2BP3, IGFBP1, IGFBP3, IL11, IL6, INPPL1, ITPR1, KCNN3, KDM3A, KIF20A, KYNU, LCN2, LCP1, LDHA,
LGMN, LITAF, LPL, LRRC61, LRRK1, LRRN3, MAGED2, MARCKS, MATN2, MCAM, MCCC1, MGAT4B, MGLL, MID1IP1, MMP15, MRC2, MTCH1, MYH10, MYH9, MYL6, NDN, NDRG1, NEK9, NIBAN1, NID1,
NPC2, NT5E, OPTN, OR12D2, P4HA1, P4HA2, PADI1, PADI3, PALLD, PAM, PCDH17, PCDH7, PDK1, PDLIM1, PFKFB3, PFKFB4, PGK1, PGRMC1, PJA2, PKM, PLCXD1, PLEKHA2, PLEKHA4, PLIN2, PLIN3,
PLOD2, PNMA1, PNRC1, PPP2R5C, PRKCSH, PRR20C, PRR5L, PSG1, PSG5, PTGR1, PTGS1, PTPRD, PTPRJ, PTTG1, QKI, RAC2, RACK1, RARRES2, RARS1, RELN, RFPL4A, RHOBTB3, RNASET2, RPS6KA2, RRAGA,
RYR2, S100A10, SAA1, SAA2, SAA2-SAA4, SDC4, SERPINE1, SH3BP1, SH3BP4, SLAMF7, SLC16A2, SLC2A1, SLC3A2, SLCO4A1, SMAD6, SPANXB1, SPARC, SQSTM1, STAC, STC1, STC2, STK10, SYT12, SYT13, SYTL3,
TGFBI, TGFBR1, TGIF2LX, THBS1, TIMP3, TMEM132A, TMEM141, TMEM158, TMEM161B, TMSB10, TNIP1, TPI1, TRABD2A, TRIP10, TTC1, TTC17, TUBB6, TXNIP, TXNRD1, UBR4, USP11, WARS1, ZBED10P, ZG16B, ZNF395
